PIAS1 (DataSet_03_332)
Homo sapiens, KnockTF

Method: differential expression after knockdown or knockout of a transcription factor or cofactor; direction is not given

Most changed genes, in the source's order (500):
ID3, IGFBP3, SLC1A7, PIAS1, SLC25A1, CDH2, ID1, DDC, ADIRF, UGT2B11, P4HB, UGT2B28, SNORA12, NKX2-2, PIP, SNORA79, IL1R1, IFI44L, UGT2B10, SLC26A3, PARM1, SLC7A5, ELL2, FBN2, BCAT2,
VTCN1, SMPDL3A, UGT2B7, ALDH3B2, KAT2B, CNN3, ZFP36L2, UBA1, ERMP1, ABCC5, PLEKHF1, TSPAN5, EFNB2, JAG1, HCP5, PDGFC, HNRNPUL2, CAPZA2, MAP3K5, TRIM21, SMAD6, ATP1B1, MYO1B, CHST15, IFI27,
REEP5, IFNB1, CAMK2N1, ACTR2, FAR2, TMED9, BCKDK, PFKM, PRDX3, SLC40A1, SSR1, ADAMTS1, CHCHD10, LY6E, ARF4, EPB41L4A-AS1, CXADR, CNPY2, RDX, TNC, SERTAD4, RASL11B, PLSCR3, SLC35A1, H2AC25,
ATP6V1D, H2BC21, SCPEP1, HNRNPA3, IGFBP2, RAB13, TMEM45B, LYSMD2, CBX6, SOWAHC, CERS6, DOCK2, KCTD3, SLC39A1, LPIN1, SOX4, TIMP1, FSIP1, CA11, KRT80, REEP6, EEF1A2, PTGES3, SLC16A14, SNF8,
HERC3, MARCKSL1, GLRB, ADIPOR2, C1orf115, STC1, SNORA61, SOX18, ANXA9, FAM216A, PRODH, SLCO2A1, INSIG2, SLC46A3, AZGP1, TNS3, ECH1, CTXN1, RBM47, CBX5, UGT2B17, ELAPOR1, TBCB, GOLPH3L, ADCY3,
CA12, PRRT3, CNTNAP2, NFKBIA, HES6, DPYSL2, ZNF791, RNF181, RING1, BCAR3, PPP3CA, H4C8, SDC4, FAM217B, RABEP1, RHOC, LRRC31, PVALB, CHAF1B, CRIP1, LAP3, TRIB1, IRF2BP2, GNPDA1, MYLIP,
TLE1, IFI6, ZNFX1, NFIX, CA2, TP53INP1, PGM3, TEAD2, FZD4, TGFB3, CALML5, TNFRSF12A, DNAJC9, RAP2C, JUN, NCAM2, CYRIB, PPIH, IER5, RABL3, ALCAM, ATOSA, STC2, S100A10, HIPK2,
EDARADD, FAT1, RNASET2, OASL, ZMPSTE24, PJA2, SPINT2, PXMP4, SACK1D, ODC1, DDX60L, XBP1, PITPNM1, MAP7, LRRFIP1, OAS1, CYSRT1, RFTN1, STAT2, VPS72, UQCC2, MAP6D1, TACC1, LRRC8A, SYS1,
B4GALT5, DHCR24, NUMB, C1orf56, LOC389493, VAMP8, SCCPDH, METAP1, GEMIN4, ADISSP, PTPRK, MAP4K2, RMI2, TERC, SHROOM4, RNY5, DHRS7, PALLD, EIF4A2, PRMT3, ARHGAP1, STK36, STT3A, FAM110B, ROMO1,
OAS2, SERP1, H2AC6, NCOA7, IFT43, DIMT1, LSM3, TPRG1L, DECR1, BMP4, RSAD2, ID2, EPHA4, IRX4, UFC1, KATNB1, NOC3L, RHBDF1, GATA3, GPR180, SLC22A23, MB21D2, ANXA5, NBL1, NRIP1,
NRK, PYCR2, GLA, BGN, UBE2E2, URI1, MLLT11, EMC3, CREB3L2, PFDN1, SDF2L1, CCDC86, SCD, PSMB3, DDAH1, TM9SF3, KLF2, EXT1, MTURN, ITPR1, KCTD15, RRS1, CHMP4B, EAF2, CD9,
LOC541471, CHD9, CDKN1A, PRDM4, IER3, SAP18, APEX2, RRM2, SLC25A22, NDRG1, TEX2, EPN3, ANO6, SNORD104, MX1, UQCRQ, RNY4, MPC2, UAP1, EDRF1, SNHG9, AIMP2, CAB39L, CREB3L4, CLCA2,
ACLY, SLC25A39, TAOK1, HSD11B2, KRT17, PDXP, SLC16A9, HEATR1, GLUD1, MTIF3, EFHD2, LIMCH1, SLC25A4, MPHOSPH6, NUDT3, H2BC8, MELK, PRICKLE2, DANCR, ASAP3, HLA-A, SH3GLB2, RLF, PCYOX1, MAPK3,
TACSTD2, TMEM123, TTC38, DDX60, MLEC, CCNC, HSD17B4, ARHGEF19, IFIT1, SLC12A2, SWAP70, HEBP2, SNAPC4, ACTR10, HNRNPH1, NNT, DEDD2, SHISA2, PKM, SIPA1L2, TSEN2, GATAD2B, ZMAT3, LDOC1, SCARNA14,
BCKDHA, CUEDC1, NVL, MTSS1, VPS37C, IGSF9, MUM1, COL16A1, DDT, LGALS3, DYNLRB1, PSMB5, PATL1, RPA3, SLC45A3, TMPRSS2, KIAA1217, MTMR11, PELI2, GRHL2, TK1, SUSD2, STMN3, SCARNA16, DRAP1,
UBA7, CSTB, SLC25A23, NOP58, INO80E, LSM7, GALK1, NPDC1, H1-10, GUCD1, FAM174B, EBP, FLVCR2, GLTP, SEC61A1, BLCAP, PIGY, VMP1, AGPS, VPS25, CIRBP, JUNB, PTOV1, ESPN, TMEM59,
TRAM1, F8A1, ISG20, KCNMA1, GMPPA, PACC1, ANKRD30A, SPDEF, BMPR2, DESI1, PA2G4, RPS2, DDX46, EHBP1, AP2M1, PCDH20, MYDGF, UHMK1, TMEM258, C1orf198, SMYD3, NPNT, BPNT1, HSBP1, ZNF746,
PBDC1, ENOPH1, XPR1, MYC, IFITM3, SBDS, AGR2, SLC22A4, TUBD1, HERC6, BCYRN1, ARHGAP21, PTGER4, DSG2, MTA1, SERPINH1, RAB7A, LOC100132247, GMDS, ARGLU1, RIC8B, BTG3, SEC11C, TFF3, TESK2,
PNKD, SIRPA, PAXIP1, TAGLN2, TOP2B, LRP1B, NANS, SNORA2B, DOCK5, MCOLN1, PSMD11, DRG1, STK26, BET1, CPEB4, TMEM208, ERGIC3, SURF6, TPRG1, MAP2K1, UBQLN2, TMEM62, ZNF689, TOMM40, ARL2BP,
ERF, SEPHS2, LAD1, IFITM1, UQCRC1, SRP68, SEC61B, TBL1XR1, SCARNA9, STOML2, CENPU, GUCY1A2, MACIR, CACNB3, STAG3L3, TFPT, PSMG2, MRGBP, OSBPL1A, HIBADH, ORMDL3, LPCAT3, MYCBP, TMEM42, NTHL1
